Set: tolmetin-4088
Species: Homo sapiens
Database: Harmonizome dataset CMAP Signatures of Differentially Expressed Genes for Small Molecules
Set type: small molecule perturbation
Association: gene-small molecule associations by differential expression of gene following small molecule perturbation
Measurement: gene expression by microarray

Increased expression (100):
ADAMTS8, ADGRA2, AGAP2, ALDH6A1, ATP2B2, CABP1, CAMK2A, CAMK2B, CCL2, CEACAM1, CEBPE, CFP, COL14A1, CPZ, CSDC2, CSF1R, CYP4F8, ELOA2, FAM163A, FARS2, FGF7, FLT4, GPLD1, GPM6A, GRIN1,
H2AC16, HLA-DOA, HNRNPDL, HOXD13, HPR, HSPB3, HTR5A, HTR6, IAPP, IFNA14, IHH, INS, ITGAL, IZUMO4, KCND3, KCNF1, KERA, KIR2DL3, KRT37, KRTAP5-9, LCP2, LEFTY2, LILRB3, LOC100287590, MADCAM1,
MMP10, MTCL2, MTRF1L, MTSS1, MVB12B, MVD, NDUFA2, NMRK2, NRXN3, OMD, PACRG, PAPPA2, PCDHB17P, PIK3C2G, PIK3IP1, PLA2G3, PPARD, PPEF1, PPIL2, PRB4, PRM2, PTEN, PTGS2, RABGAP1L, RARB,
RASGRP2, RND2, RNF43, RPS6, RSU1, RTEL1, SARM1, SASH3, SCN2B, SIX3, SLC7A10, SRPK3, SULF1, TACR1, TBX1, TCF3, TLR4, TRGV5, TRIM15, TSR3, ZC3H13, ZFP64, ZNF484, ZNF516, ZNF646

Decreased expression (99):
ABCA3 ABCB8 ABHD17B ACADSB ACTR3B AGMAT ASCC1 ATG10 ATG16L1 BAGE BICC1 BMP10 C3AR1 CABYR CAMKMT CEP70 CFAP69 CLCA1 CNN1 CNTFR CNTLN CRMP1 CWF19L1 CYB5R2 DNAL4
DOLK EMSY EXD3 FAM184A FBXO22 FBXO31 FKBP5 FZD3 GABBR1 GALNT12 GAN GNA14 H1-3 HERC3 HHAT HOXA4 KANSL1L KBTBD11 KCNS1 KIFC3 LMCD1 LOC157562 LPAR3 LYPD3 MAST3
MATN3 MCC MOCS3 MUC3A NFKBIL1 NPVF OR7E47P PDE8B PHC1 PIGZ PLPPR4 PPP4R3B QPCTL RASAL2 RIPK1 RNASE4 SERPINI1 SETD1A SLC25A40 SLC34A2 SLC4A3 SLN SMPD2 SPRYD7 SRGAP2
STK16 TASL TENM4 THBS3 THRAP3 TMEM186 TMEM212 TMEM242 TUBA3C TUBA4B UNKL YEATS4 ZBTB22 ZCWPW1 ZMAT5 ZNF141 ZNF204P ZNF214 ZNF230 ZNF268 ZNF442 ZNF528 ZNF749 ZSCAN2
